Organism: Homo sapiens
Source: Enrichr library LINCS L1000 Chem Pert
Set type: genes differentially expressed after treatment with a drug or compound
Resource: https://clue.io/

Up-regulated or higher (39):
ITGA3, FAS, OPTN, GATA3, SULT1C2, CCND2, ORAI3, CRYBG1, CCL5, CXADR, BLCAP, FDXR, SESN1, PLK2, RFX5, TP53I3, CLU, TNFRSF10B, PPL, BTG2, NPEPL1, ZMAT3, INPP1, CREG1, SCPEP1,
PMAIP1, PERP, DDB2, RPS6KA1, TIGAR, MAF, BEX3, GADD45A, TOB1, STAB1, TRIM22, CADM1, NEFL, NXN

Down-regulated or lower (19):
ACD, AKAP12, CDC20, CDCA4, COL10A1, COMP, EIF5, EZR, HNRNPAB, IGFBP5, ING3, NOLC1, PCDH9, PHGDH, POLR2I, PSAT1, SERPING1, STEAP1, TPD52

Gene list: LJP008 A549 24H-CX-5461-3.33
